CRCGN010_HEPG2_24H:D19
Homo sapiens, Harmonizome dataset Carcinogenome Chemical Perturbation Carcinogenicity Signatures

tris(1,3-dichloro-2-propyl) phosphate 39.8 um perturbation at 24 h in HEPG2 (Carcinogenome)

Set type: small molecule perturbation
Association: gene-small molecule perturbation associations by differential expression of gene following small molecule perturbation
Measurement: gene expression by L1000 assay

Increased expression (48):
AMDHD2 NUDT9 DDIT4 C2CD2 ABCC5 BPHL PNKP PPARG GATA3 RRS1 MTHFD2 AARS1 EIF4EBP1 PCK2 AXIN1 HLA-DRA CHEK2 RFNG INPP1 RAP1GAP SQSTM1 NUCB2 VAT1 PEX11A NR1H2
SPTLC2 ZFP36 LCN2 STAP2 HMOX1 E2F2 BZW2 CHMP6 NOSIP EPHB2 PHGDH STIMATE TEX10 ASH2L PMM2 HERPUD1 PRR15L SLC43A1 MVP CYCS CDK18 ATP6V0B GALE

Decreased expression (44):
TLR4, FASTKD5, CDC20, PLEKHJ1, ZNF586, SLC7A5, MRPS2, LAP3, ZDHHC6, ZNF274, CD320, MELK, ITGB1BP1, PPP2R3C, NT5DC2, THAP11, CDK1, EDN1, KIF14, MYL9, HAT1, SLC35F2, CNDP2, PGAM4, CCNA2,
ITGAE, TCTN1, TBPL1, PKIG, POLE2, UGDH, CASP3, RPIA, ADI1, USB1, BIRC5, HMGCS1, SESN1, PSRC1, MSN, SMC4, SUV39H1, MYBL2, ZW10
